# puromycin-5310

Organism: Homo sapiens
Source: Harmonizome dataset CMAP Signatures of Differentially Expressed Genes for Small Molecules
Set type: small molecule perturbation
Association: gene-small molecule associations by differential expression of gene following small molecule perturbation
Measurement: gene expression by microarray

Increased expression (99):
- AMOTL2 (angiomotin like 2)
- ATF3 (activating transcription factor 3)
- BCL3 (BCL3 transcription coactivator)
- BCOR (BCL6 corepressor)
- BHLHE40 (basic helix-loop-helix family member e40)
- BIRC3 (baculoviral IAP repeat containing 3)
- BTN2A1 (butyrophilin subfamily 2 member A1)
- BTN2A2 (butyrophilin subfamily 2 member A2)
- CCN1 (cellular communication network factor 1)
- CCN2 (cellular communication network factor 2)
- CD83 (CD83 molecule)
- CEBPB (CCAAT enhancer binding protein beta)
- CHAC1 (ChaC glutathione specific gamma-glutamylcyclotransferase 1)
- CLK4 (CDC like kinase 4)
- CSF1 (colony stimulating factor 1)
- CSRP2 (cysteine and glycine rich protein 2)
- CYP1A1 (cytochrome P450 family 1 subfamily A member 1)
- CYP1B1 (cytochrome P450 family 1 subfamily B member 1)
- DDIT3 (DNA damage inducible transcript 3)
- DDIT4 (DNA damage inducible transcript 4)
- DHRS2 (dehydrogenase/reductase 2)
- DHRS3 (dehydrogenase/reductase 3)
- DLX2 (distal-less homeobox 2)
- DNAJB4 (DnaJ heat shock protein family (Hsp40) member B4)
- DNAJB9 (DnaJ heat shock protein family (Hsp40) member B9)
- DNAJC6 (DnaJ heat shock protein family (Hsp40) member C6)
- DUSP1 (dual specificity phosphatase 1)
- EFNA1 (ephrin A1)
- ENC1 (ectodermal-neural cortex 1)
- EPHA2 (EPH receptor A2)
- FGD6 (FYVE, RhoGEF and PH domain containing 6)
- FOXO1 (forkhead box O1)
- GADD45A (growth arrest and DNA damage inducible alpha)
- HERPUD1 (homocysteine inducible ER protein with ubiquitin like domain 1)
- HOXC13 (homeobox C13)
- HSPA1A (heat shock protein family A (Hsp70) member 1A)
- HSPA6 (heat shock protein family A (Hsp70) member 6)
- HSPH1 (heat shock protein family H (Hsp110) member 1)
- ICAM1 (intercellular adhesion molecule 1)
- ID1 (inhibitor of DNA binding 1)
- ID2 (inhibitor of DNA binding 2)
- ID3 (inhibitor of DNA binding 3)
- ID4 (inhibitor of DNA binding 4)
- IFNGR1 (interferon gamma receptor 1)
- IL6ST (interleukin 6 cytokine family signal transducer)
- IRF1 (interferon regulatory factor 1)
- JUN (Jun proto-oncogene, AP-1 transcription factor subunit)
- JUNB (JunB proto-oncogene, AP-1 transcription factor subunit)
- KDM2A (lysine demethylase 2A)
- KLF10 (KLF transcription factor 10)
- KLF2 (KLF transcription factor 2)
- KLF6 (KLF transcription factor 6)
- KLF9 (KLF transcription factor 9)
- LTB (lymphotoxin beta)
- MAFF (MAF bZIP transcription factor F)
- MAP3K8 (mitogen-activated protein kinase kinase kinase 8)
- MYC (MYC proto-oncogene, bHLH transcription factor)
- NAB1 (NGFI-A binding protein 1)
- NEDD9 (neural precursor cell expressed, developmentally down-regulated 9)
- NFIL3 (nuclear factor, interleukin 3 regulated)
- NFKB2 (nuclear factor kappa B subunit 2)
- NFKBIA (NFKB inhibitor alpha)
- NFKBIB (NFKB inhibitor beta)
- NFKBIE (NFKB inhibitor epsilon)
- NKX3-1 (NK3 homeobox 1)
- NR3C1 (nuclear receptor subfamily 3 group C member 1)
- OPTN (optineurin)
- PHLDA1 (pleckstrin homology like domain family A member 1)
- PLA2G4C (phospholipase A2 group IVC)
- PLPP3 (phospholipid phosphatase 3)
- PMAIP1 (phorbol-12-myristate-13-acetate-induced protein 1)
- PMEPA1 (prostate transmembrane protein, androgen induced 1)
- PNRC1 (proline rich nuclear receptor coactivator 1)
- PPP1R15A (protein phosphatase 1 regulatory subunit 15A)
- PTCH1 (patched 1)
- RASGRP1 (RAS guanyl releasing protein 1)
- RCAN1 (regulator of calcineurin 1)
- RELB (RELB proto-oncogene, NF-kB subunit)
- RND1 (Rho family GTPase 1)
- SAMD4A (sterile alpha motif domain containing 4A)
- SERTAD2 (SERTA domain containing 2)
- SLC2A6 (solute carrier family 2 member 6)
- SLC30A1 (solute carrier family 30 member 1)
- SLC7A11 (solute carrier family 7 member 11)
- SMAD6 (SMAD family member 6)
- SOCS2 (suppressor of cytokine signaling 2)
- SRCAP (Snf2 related CREBBP activator protein)
- ST3GAL5 (ST3 beta-galactoside alpha-2,3-sialyltransferase 5)
- SYNGR3 (synaptogyrin 3)
- TAP1 (transporter 1, ATP binding cassette subfamily B member)
- TNFAIP3 (TNF alpha induced protein 3)
- TNFRSF10B (TNF receptor superfamily member 10b)
- TUFT1 (tuftelin 1)
- TXNIP (thioredoxin interacting protein)
- VEGFA (vascular endothelial growth factor A)
- ZNF217 (zinc finger protein 217)
- ZNF408 (zinc finger protein 408)
- ZNF654 (zinc finger protein 654)
- ZYX (zyxin)

Decreased expression (99):
ADGRA3, AMD1, ARMC6, ATP7B, B3GNT1, C1GALT1C1, C1orf216, CA2, CANT1, CBX6, CCNE1, CCNE2, CCNG1, CHPF2, CLDN7, CTDNEP1, CTPS1, DIPK1A, DKK1, DLEU1, DNA2, ECI2, EGR3, FAM20B, FEN1,
FHOD1, FUCA1, GALNT11, GALNT6, GEMIN4, GEMIN6, GJA1, GLA, GMNN, GNPDA1, GPR19, IMP3, LAMA5, LGALS3BP, LMNB1, LRP8, LYPD3, LYRM4, MANEA, MAPKAP1, MAT2A, MATN2, MCM3AP-AS1, MEPCE, MOGS,
MRPL44, NDUFAF7, NETO2, NMU, NPM3, NPY1R, NT5DC2, OGDH, P2RY6, PABPC4, PAFAH1B2, PAGR1, PCNA, PCOLCE2, PIMREG, PKIA, POLE2, PRR14L, PRR15L, PRSS23, PSRC1, RAB5B, RAD54L, RTL8C, SACS,
SCAMP4, SDC1, SFN, SFT2D2, SLC46A3, SNHG3, SNORA21, SOX12, SRSF2, STX10, TACC3, TEDC2, TESK2, THNSL1, TMUB2, TPBG, TSKU, TUBB, TUBB3, TUBB4B, TWNK, UBL4A, UNG, WDR6
